# Ticagrelor

Organism: Homo sapiens
Source: Enrichr library Proteomics Drug Atlas 2023
Set type: proteins whose abundance changes after treatment with a compound
Resource: https://www.nature.com/articles/s41587-022-01539-0

Up-regulated or higher (145):
GTPBP2, HSPA13, ARL6IP6, SNX25, FBXO31, SLC44A2, SLFN5, ATG2A, AFAP1L1, PPP1R14B, FAM53C, NUDT14, BORCS7, ERBB3, GAS2L3, ZMAT5, PLXNA3, AHR, SPOP, EPOP, DERPC, SYN2, TRAK2, FGB, RPGR,
B4GALT4, ZNF561, MEGF9, PPP1R15A, IGSF8, NIBAN1, PCNX1, C1QTNF3, ZNF564, CERK, B3GNT3, ETV5, UTP14C, MLX, PPP1R15B, SEZ6L2, MIB2, G2E3, HHEX, HEXIM2, NHEJ1, PRSS8, USP20, CHPF, ZNF57,
FNIP1, LAMC2, GSTM5, NRP1, SLC25A52, ATF6B, ADAM22, RNF141, ADCY9, PEX7, HMOX1, FBXL3, FUT1, ENTPD7, DCLRE1A, TTC13, NR1H2, ZNF189, DGKD, RNF34, RAB27B, FAT4, ZNF22, FADS3, CABLES2,
ZNF341, SATB2, CCDC110, XYLT2, GPBP1, NDE1, CECR2, BBS1, MSANTD4, ARL13B, VPS37B, IFRD1, TFCP2L1, AOC1, ZNF675, BDH2, CLGN, THEMIS2, TCIRG1, DOCK11, PMFBP1, FIZ1, STK36, PALB2, FGFRL1,
DEGS1, ERN1, THAP3, JRKL, MCL1, PDK1, GAS6, BCO2, SERPINE1, SETD5, TBX3, SNTA1, RNF4, PACRGL, PCBD1, NAT9, H6PD, FLYWCH1, CLN8, PRELID3B, KDM6A, BRCA2, DENND5A, KCTD6, TRAIP,
TNFRSF21, ABHD2, HDAC5, UPP1, ZNF451, RIBC2, SEMA3A, NT5E, ZWINT, OSBPL7, FLCN, SAYSD1, STK40, ZNF696, GPRASP2, SREBF2, SATB1, TMEM39B, CCDC28A, CEP57

Down-regulated or lower (146):
GCNT1, EPG5, BDNF, SMIM26, B4GALT3, WLS, DST, FKBP1A, IFFO2, RPE, GAB1, ALDH3B1, HIVEP1, HELB, PLEKHA7, ZFAND3, CUTA, RIOX1, CACNB3, STK17A, RAP1B, IQCJ-SCHIP1, AURKAIP1, ATG4A, BCL2L12,
KMT2B, CELSR2, MAP2K5, TMBIM6, CRYM, TRPM7, PKHD1L1, MED25, ASIC1, SCD, ELF3, VCAN, PHLPP1, SPATA2, BOK, ACTBL2, TATDN2, FBXL14, SGSH, NR1D2, OMA1, APOBEC3B, ANKRD16, ZBED4, RLIM,
TOX2, RNF220, CLN3, MOCS1, RNF170, ALDH1A3, LTBP3, AIF1L, KLK6, TINAGL1, PRKAA2, GFOD2, ADPRH, SMAD3, CDON, GGPS1, MFSD6, CST6, PLEKHA3, PPP1R12B, TEP1, INTU, EEF1A1, KALRN, SP100,
SOX13, MARCHF7, USF1, MRPL35, CERS5, SYDE2, ANO8, TLE5, INO80D, APBB1, INPP5J, STYX, MTRF1L, MRPL34, GTF2A1, NRIP1, RFX7, NKAP, EPB41L1, MIEN1, KIAA0232, ZFHX2, IGFBP6, TFDP2, KLC1,
POP5, FITM2, ABCA2, SPC24, ST3GAL6, ADM, CYP24A1, TANGO2, MTSS2, GATD1, CDC26, ZNF483, ABHD13, ZNF174, ATP9B, RUSC2, FBXL15, DCAF5, SRGAP3, ZNF827, COBL, DHRS3, GGACT, RFXAP, ALDH1A2,
FGD6, ICAM5, ZRANB1, FAM89A, RBL2, PTGES, BAIAP2, MRC2, UNC5B, GPRC5B, FSD1L, RNF145, PARPBP, MYNN, UNC13D, RAB37, CNST, GID8, SHC4, TSKU, CNEP1R1
